Organism: Homo sapiens
Source: Harmonizome dataset Tahoe Therapeutics Tahoe 100M Perturbation Atlas
Set type: drug perturbation
Association: gene-drug perturbation associations by differential expression of gene following drug perturbation
Measurement: gene expression by RNA-seq

Increased expression (100):
AKAP12, FTH1, TBC1D8, TANC2, EEF1G, TGM2, PHLDB2, LDHA, CRIM1, GPRC5A, OSMR, EPAS1, ANGPTL4, RHCG, ADGRG6, THSD4, PALM2AKAP2, IGFBP4, ARHGAP26, BIRC3, TFPI, RIMKLB, FAT1, MTUS1, WWC1,
AGFG1, TGFBI, HIPK2, LPIN2, SLC38A2, DIP2C, RNF145, TGFBR1, ANKRD28, CYP24A1, FLNA, AKAP13, LGR4, FGD4, BCL2L1, STOM, KLF6, ZC3H12C, HIF1A, HPCAL1, PTPN12, PRKN, PON2, STXBP5, RPL4,
RNASEH2A, ITGB5, SGMS1, NAMPT, GPRIN3, CD55, WWOX, ESYT2, KRT7, BMP6, NRIP1, HECTD1, NEDD9, STAT3, FKBP5, LDLRAD3, TNFAIP3, PGK1, GAREM1, PM20D1, EEF2, SRGAP1, UBE2E1, MLKL, DUSP12,
FOSL2, PHLDA1, GPCPD1, DDB2, PTP4A1, PABPC1, LAMA5, SEMA3C, CD68, IRS2, EXOC6B, EGR1, IL15, CCNL1, AXL, ELL2, RPS2, FNDC3A, ADAMTS9, CSNK1D, MYC, EREG, ATP1A4, MYADM, TGFBR2

Decreased expression (100):
- TMSB10 (thymosin beta 10)
- IGFBP3 (insulin like growth factor binding protein 3)
- FTL (ferritin light chain)
- NDRG1 (N-myc downstream regulated 1)
- HSP90B1 (heat shock protein 90 beta family member 1)
- VIM (vimentin)
- PTMA (prothymosin alpha)
- HSPA5 (heat shock protein family A (Hsp70) member 5)
- VCL (vinculin)
- ASPH (aspartate beta-hydroxylase)
- EXT1 (exostosin glycosyltransferase 1)
- PTPRJ (protein tyrosine phosphatase receptor type J)
- RPS19 (ribosomal protein S19)
- KCNMA1 (potassium calcium-activated channel subfamily M alpha 1)
- AUTS2 (activator of transcription and developmental regulator AUTS2)
- ITGB1 (integrin subunit beta 1)
- TPT1 (tumor protein, translationally-controlled 1)
- GRB10 (growth factor receptor bound protein 10)
- PARD3 (par-3 family cell polarity regulator)
- RPS27A (ribosomal protein S27a)
- HSP90AB1 (heat shock protein 90 alpha family class B member 1)
- AHNAK (AHNAK nucleoprotein)
- ATP1B1 (ATPase Na+/K+ transporting subunit beta 1)
- CANX (calnexin)
- UBC (ubiquitin C)
- EIF1 (eukaryotic translation initiation factor 1)
- RPL23 (ribosomal protein L23)
- NPM1 (nucleophosmin 1)
- SLC35F3 (solute carrier family 35 member F3)
- TBC1D22A (TBC1 domain family member 22A)
- PTGS2 (prostaglandin-endoperoxide synthase 2)
- SPAG9 (sperm associated antigen 9)
- UACA (uveal autoantigen with coiled-coil domains and ankyrin repeats)
- EHBP1 (EH domain binding protein 1)
- GOLGB1 (golgin B1)
- GBE1 (1,4-alpha-glucan branching enzyme 1)
- ANKRD11 (ankyrin repeat domain 11)
- TPM1 (tropomyosin 1)
- NAP1L1 (nucleosome assembly protein 1 like 1)
- RPS24 (ribosomal protein S24)
- SERPINE1 (serpin family E member 1)
- FBXO11 (F-box protein 11)
- FMNL2 (formin like 2)
- ZSWIM6 (zinc finger SWIM-type containing 6)
- SAMD4A (sterile alpha motif domain containing 4A)
- USP3 (ubiquitin specific peptidase 3)
- EGFR (epidermal growth factor receptor)
- PRKCA (protein kinase C alpha)
- PDE10A (phosphodiesterase 10A)
- KDM3A (lysine demethylase 3A)
- ERN1 (endoplasmic reticulum to nucleus signaling 1)
- GPC6 (glypican 6)
- S100A10 (S100 calcium binding protein A10)
- ENO1 (enolase 1)
- KIRREL3 (kirre like nephrin family adhesion molecule 3)
- MACF1 (microtubule actin crosslinking factor 1)
- TM4SF1 (transmembrane 4 L six family member 1)
- ERO1A (endoplasmic reticulum oxidoreductase 1 alpha)
- PARP14 (poly(ADP-ribose) polymerase family member 14)
- RPS6 (ribosomal protein S6)
- FAM107B (family with sequence similarity 107 member B)
- RRBP1 (ribosome binding protein 1)
- ARL6IP1 (ARL6 interacting reticulophagy regulator 1)
- TNS3 (tensin 3)
- RPS8 (ribosomal protein S8)
- RAB1A (RAB1A, member RAS oncogene family)
- RPS3 (ribosomal protein S3)
- PDE4D (phosphodiesterase 4D)
- HNRNPH1 (heterogeneous nuclear ribonucleoprotein H1)
- FNDC3B (fibronectin type III domain containing 3B)
- GOLGA4 (golgin A4)
- GFPT1 (glutamine--fructose-6-phosphate transaminase 1)
- HNRNPA2B1 (heterogeneous nuclear ribonucleoprotein A2/B1)
- NAV2 (neuron navigator 2)
- PDLIM5 (PDZ and LIM domain 5)
- SP100 (SP100 nuclear body protein)
- EIF4A1 (eukaryotic translation initiation factor 4A1)
- RAI14 (retinoic acid induced 14)
- MORF4L2 (mortality factor 4 like 2)
- SQSTM1 (sequestosome 1)
- UBR5 (ubiquitin protein ligase E3 component n-recognin 5)
- ALCAM (activated leukocyte cell adhesion molecule)
- MYO10 (myosin X)
- EFNA5 (ephrin A5)
- CD44 (CD44 molecule (IN blood group))
- ANXA2 (annexin A2)
- RPL31 (ribosomal protein L31)
- ZCCHC7 (zinc finger CCHC-type containing 7)
- PLOD2 (procollagen-lysine,2-oxoglutarate 5-dioxygenase 2)
- AADAC (arylacetamide deacetylase)
- MYOF (myoferlin)
- RPLP2 (ribosomal protein lateral stalk subunit P2)
- HELZ (helicase with zinc finger)
- SMAD3 (SMAD family member 3)
- PCSK5 (proprotein convertase subtilisin/kexin type 5)
- NUCKS1 (nuclear casein kinase and cyclin dependent kinase substrate 1)
- RPL19 (ribosomal protein L19)
- PTK2 (protein tyrosine kinase 2)
- CALM2 (calmodulin 2)
- CMIP (c-Maf inducing protein)

Gene list: Medroxyprogesterone acetate_A549
Medroxyprogesterone acetate perturbation in A549 cell line (Tahoe Therapeutics)
